# Genes Down-Regulated In iSPNs Of zQ175DN Vs HdhQ20 PMID32681824

Organism: Homo sapiens
Source: Enrichr library HDSigDB Human 2021
Set type: gene signatures collected for Huntington's disease research
Resource: https://www.hdinhd.org/

Genes (1720):
AAMDC, AAMP, ABAT, ABCF1, ABHD17A, ABHD6, ABHD8, ABI1, ABI2, ABLIM2, ABT1, ABTB1, ACD, ACOT8, ACTN1, ACTR8, ACVR1C, ACY1, ADAMTS2, ADAMTSL5, ADAR, ADCK1, ADCY5, ADD1, ADD2,
ADGRB1, ADIPOR1, ADORA2A, AEBP2, AEN, AFF3, AGAP2, AGAP3, AGFG2, AGGF1, AGO4, AGPAT1, AGPAT3, AGTPBP1, AHCYL1, AHDC1, AIP, AK1, AKAP6, AKAP9, AKT2, ALDOA, ALG1, ALG1L2, ALK,
ALKBH7, AMPD2, ANAPC16, ANAPC2, ANKK1, ANKRD11, ANKRD13A, ANKRD34A, ANKRD34B, ANKRD35, ANKS1B, ANKS6, ANO3, AP1S1, AP2A1, AP2A2, AP2M1, AP2S1, AP3D1, APBB1, ARAF, AREL1, ARF1, ARF5, ARFIP2,
ARHGAP20, ARHGAP33, ARHGDIA, ARHGDIB, ARHGEF12, ARHGEF15, ARHGEF4, ARHGEF40, ARHGEF9, ARL15, ARL2, ARL3, ARL8A, ARMC9, ARPC2, ARPC3, ARPC4, ARPC5L, ARPP21, ARRB1, ASB6, ASIC4, ASPHD2, ASS1, ATF6,
ATG13, ATG16L1, ATP2A2, ATP2B1, ATP2B2, ATP5F1D, ATP5MF, ATP5MG, ATP5MGL, ATP5PD, ATP5PO, ATP6V0D1, ATP6V0E2, ATP6V1C1, ATP6V1E1, ATP6V1F, ATP6V1G2, ATXN1, ATXN7L2, B3GAT1, B3GNT2, B4GALNT1, B9D1, B9D2, BABAM1,
BACE2, BAG1, BAG5, BAG6, BAHD1, BAIAP2, BANF1, BANK1, BAP1, BAX, BBS4, BCCIP, BCL11B, BCR, BCS1L, BEND7, BEST1, BLOC1S1, BLVRA, BLVRB, BMERB1, BOLA1, BORCS5, BORCS6, BRD7,
BRDT, BRF1, BRF2, BRINP1, BRK1, BRMS1, BRSK1, BSDC1, BTBD2, BTRC, BUD23, BYSL, C2CD2L, C2CD5, CA11, CACNA1C, CACNA1I, CACNA2D3, CACNB1, CACNB2, CACNB3, CACNG2, CACNG3, CACNG8, CALM1,
CALM2, CALM3, CALN1, CALY, CAMK1D, CAMK2B, CAMK4, CAMKK2, CAMKV, CAMTA2, CAP1, CAP2, CAPRIN1, CARM1, CAVIN3, CBFA2T2, CBR3, CBX3, CBX7, CBY1, CCDC107, CCDC12, CCDC124, CCDC134, CCDC137,
CCDC181, CCDC28B, CCDC32, CCDC71, CCDC85B, CCDC92, CCDC92B, CCL25, CCM2, CCNDBP1, CCNG2, CCNK, CCPG1, CCT7, CD4, CDC123, CDC34, CDC37, CDC42BPB, CDCP1, CDH13, CDIN1, CDIP1, CDIPT, CDK10,
CDK11A, CDK11B, CDK16, CDK2AP2, CDK4, CDK5, CDK5R2, CDK5RAP1, CDKL5, CDPF1, CEBPA, CELF1, CELF3, CELF5, CENPU, CENPV, CEP104, CEP126, CEP128, CEP19, CEP63, CEROX1, CERS1, CFAP20, CFAP36,
CFAP410, CFDP1, CFL1, CHCHD1, CHCHD10, CHCHD3, CHCHD5, CHD4, CHI3L1, CHID1, CHKA, CHMP2A, CHMP3, CHMP4B, CHMP4BP1, CHMP7, CHN1, CHRM1, CHST1, CHTOP, CIAO2A, CIAO2B, CIAO3, CIPC, CISD1,
CIT, CITED4, CKB, CKMT1A, CKMT1B, CLASRP, CLEC16A, CLIP4, CLK3, CLNS1A, CLPP, CLPTM1, CLTA, CLVS1, CNDP2, CNR1, CNST, CNTNAP1, COA3, COA6, COA8, COBL, COCH, COG1, COG4,
COG5, COG8, COPE, COPG1, COPS6, COPS7A, COPZ1, COQ2, COQ4, COQ6, COQ9, CORO2B, COX10, COX11, COX4I1, COX7A2, COX7A2P2, COX8A, CPA2, CPLX1, CPLX2, CPNE2, CPNE5, CRACDL, CRCP,
CRELD1, CRIP2, CRMP1, CRTC1, CRYM, CSAD, CSTF1, CTBP1, CTCF, CTNNA1, CTNND2, CTSB, CTSZ, CTTNBP2, CTXN1, CUEDC2, CUX1, CX3CL1, CYFIP2, CYLD, CYP46A1, CYSTM1, CYTH2, CZIB, D2HGDH,
DAB2IP, DACH1, DAP3, DAPK1, DAPK3, DAZAP2, DBN1, DBNL, DCAF11, DCAF6, DCAF8, DCLK2, DCLK3, DCPH1, DCTN1, DCTN3, DCTPP1, DDIT3, DDIT4L, DDN, DDRGK1, DDX11, DDX11L8, DDX12P, DDX23,
DDX24, DDX56, DENND11, DEPTOR, DERL3, DFFA, DGKB, DGKH, DGKI, DGLUCY, DGUOK, DHRS7B, DHX38, DIRAS2, DLG4, DLGAP2, DLGAP3, DLX6, DMAC2, DMKN, DMTF1, DMTN, DNAAF19, DNAH1, DNAI4,
DNAJB2, DNAJB5, DNAJC30, DNAJC4, DNAJC7, DNAJC8, DNASE1, DNHD1, DNLZ, DNPEP, DOC2B, DOCK4, DOK4, DPF1, DPY19L3, DRC4, DRD2, DTNB, DUSP14, DUSP18, DXO, DYM, DYNC1LI1, DYNLL1, DZIP1L,
EBAG9, EBNA1BP2, ECE1, EDF1, EEF1A2, EEF1B2, EEFSEC, EEPD1, EFNB3, EFR3B, EFTUD2, EGLN2, EGR1, EGR2, EGR3, EHMT2, EIF1, EIF2AK1, EIF2B2, EIF2B5, EIF3I, EIF3K, EIF3M, EIF4ENIF1, EIF4H,
EIF5A, EIF5AL1, ELAPOR1, ELK1, ELMO1, ELMO3, ELMOD1, EMC7, EML1, EML4, EMSY, ENO2, ENOPH1, EPB41L1, EPYC, ERCC1, ERI3, ERMARD, ETFB, EVL, EXO5, EXOSC10, EXOSC4, EXOSC5, EXOSC8,
EXTL1, FAF2, FAM110B, FAM114A2, FAM131A, FAM133A, FAM133B, FAM13B, FAM151B, FAM163A, FAM163B, FAM168A, FAM168B, FAM20C, FAM219A, FAM222A, FAM43A, FANCB, FANCE, FANCF, FASTK, FBH1, FBLL1, FBXL15, FBXL16,
FBXL3, FBXO2, FBXO42, FCHO1, FDXR, FEZ1, FGF14, FGF3, FGFR1OP2, FHIP1B, FHIT, FIG4, FKBP1A, FKBP1C, FKBP2, FKBP5, FKBP8, FLYWCH1, FMNL1, FN3K, FNBP1L, FNDC9, FNIP2, FOXO1, FOXP1,
FRMPD4, FRRS1L, FSD1, FST, FSTL3, FUNDC1, FXR2, FYRD1, GABARAPL1, GABARAPL3, GABBR1, GABRD, GABRG3, GADD45B, GALNS, GALNT17, GALNT18, GALT, GANC, GAPDH, GAREM1, GAS2L1, GAS7, GATAD2B, GBA2,
GBF1, GDPD5, GEMIN8, GET3, GFOD1, GFUS, GGA1, GIT1, GMPR, GNAL, GNAO1, GNB1, GNB1L, GNB2, GNB5, GNG10, GNG7, GNL1, GNPAT, GOLGA2, GOLGA4, GON7, GPATCH4, GPD1, GPM6B,
GPR155, GPR158, GPR55, GPR6, GPR83, GPR88, GPRIN3, GPS1, GPX1, GPX4, GPX6, GRIA1, GRIK2, GRIN2B, GRIPAP1, GRM1, GRM3, GRM4, GRM5, GRPEL1, GSG1L, GSK3A, GSTM3, GSTP1, GTF2E2,
GTF2H2, GTF2H2C, GTF2H2C_2, GTF3C1, GTPBP6, GUCY1A1, GUCY1B1, GUK1, H1-2, H1-3, H2AC4, H2AC8, H2AJ, H2BC10, H2BC11, H2BC21, H2BC4, H2BC5, H2BC6, H2BC7, H2BC8, H4C1, H4C11, H4C12, H4C13,
H4C14, H4C15, H4C16, H4C2, H4C3, H4C4, H4C5, H4C6, H4C8, H4C9, HABP4, HAGH, HAGHL, HAUS1, HAVCR1, HDAC11, HDAC8, HDDC2, HDDC3, HDHD2, HDLBP, HEBP1, HENMT1, HEY1, HIPK1,
HIPK4, HLF, HMBS, HMGCL, HMGN2, HMGXB3, HMOX1, HMOX2, HNRNPAB, HNRNPC, HNRNPCL1, HNRNPCL2, HNRNPCL4, HNRNPH1, HNRNPH3, HNRNPM, HNRNPUL1, HNRNPUL2, HOMER1, HPCA, HPCAL4, HRAS, HRH3, HRK, HSD17B8,
HSF1, HSP90B1, HSP90B2P, HTR1B, HTR1D, HVCN1, HYOU1, IAH1, ICA1L, ICAM5, IDH3B, IDO1, IER5, IFT25, IFT57, IL11RA, IL17RC, ILF2, ILRUN, IMPA2, IMPDH1, INF2, INKA2, INPP4A, INPP5A,
INPP5F, INPP5J, INPPL1, INTS7, IPO13, IPPK, IQSEC2, ISCA1, ISY1, ISY1-RAB43, ITGA5, ITGA9, ITGB1BP1, ITM2C, ITPKA, ITPKC, ITPR1, JAG1, JAKMIP1, JAKMIP2, JCAD, JPH3, JPH4, JSRP1, KARS1,
KASH5, KAT2A, KAT7, KAT8, KATNIP, KAZN, KBTBD11, KCNAB1, KCNB1, KCND2, KCNH4, KCNIP2, KCNJ9, KCNK2, KCNN3, KCNQ5, KCNS2, KCNT1, KCTD1, KCTD13, KCTD17, KDM3A, KDM3B, KDM4B, KEAP1,
KHDRBS3, KIAA0232, KIAA1191, KIAA1217, KIAA1549L, KIF17, KIF3C, KITLG, KLC1, KLF16, KLHDC3, KLHL13, KLHL2, KPNB1, KRT9, KXD1, LAMTOR1, LAMTOR3, LAMTOR4, LAMTOR5, LANCL1, LCMT1, LDHB, LDHD, LEMD2,
LENG1, LEO1, LIN7B, LINGO3, LMO2, LMTK2, LONP1, LONRF3, LPCAT4, LRFN2, LRIG1, LRRC49, LRRC59, LRRC61, LRRC7, LRRC73, LRRK2, LRRTM1, LRRTM3, LRTM2, LRTOMT, LSM12, LSM14B, LSM2, LSM4,
LSM6, LYNX1, LYNX1-SLURP2, LYRM4, LZTS3, MACROH2A1, MAEA, MAF1, MAFA, MAN2A2, MAP2K1, MAP2K2, MAP2K7, MAP3K11, MAP3K12, MAP3K14, MAP6D1, MAP7, MAPK1, MAPK4, MAPK8IP1, MAPKAP1, MAPKAPK5, MAPRE2, MARCHF11,
MARCHF9, MARK2, MARK3, MAS1, MAST3, MATK, MBD3, MBNL2, MBTPS1, MCRS1, MDH1, MDH2, ME2, MED15, MED25, MED27, MED9, MEF2D, MEIS2, MEIS3, MEIS3P1, MEIS3P2, MEPCE, METTL3, MFN2,
MGAT5B, MGRN1, MIB2, MIEN1, MIER2, MIMS2, MINK1, MKRN1, MKRN2, MKRN4P, MLEC, MLF2, MMP17, MOK, MPDU1, MPP3, MPRIP, MRAS, MRFAP1, MRFAP1L1, MRPL17, MRPL18, MRPL2, MRPL21, MRPL23,
MRPL28, MRPL37, MRPL47, MRPL48, MRPL55, MRPL9, MRPS10, MRPS11, MRPS21, MRPS35, MRPS7, MRTFA, MRTFB, MSANTD1, MTA1, MTCH1, MTCL1, MTCL3, MTG2, MTLN, MTMR11, MTO1, MTRFR, MTTP, MVK,
MXD1, MYH10, MYH14, MYH7, MYL6, MYO18A, MYO5B, MYT1L, NAA10, NAA11, NAA38, NADK, NAPA, NAT14, NAT9, NCAPH2, NCKAP1, NCOA5, NCS1, NDEL1, NDFIP2, NDUFA10, NDUFA3, NDUFB10, NDUFB11,
NDUFB7, NDUFB8, NDUFS2, NDUFS3, NDUFS5, NDUFS6, NDUFS7, NDUFS8, NDUFV3, NECAB1, NECAB2, NEDD4L, NEDD8, NETO2, NEURL1, NEURL4, NFE2L1, NFKBIL1, NFS1, NFX1, NFYC, NGDN, NGEF, NHP2, NICN1,
NIPAL3, NIT2, NLGN1, NMNAT1, NMNAT2, NNAT, NOAZFP, NOC2L, NOL9, NOLC1, NOMO1, NOMO2, NOMO3, NPAS2, NPRL2, NPTN, NR2F6, NR3C1, NRDE2, NREP, NRGN, NRSN2, NRXN3, NSG1, NSG2,
NSMAF, NSMCE4A, NSUN2, NSUN5, NSUN5P2, NT5C1A, NT5E, NTRK3, NUDC, NUDT18, NUDT2, NUDT3, NUMB, NUP54, NUTF2, OGDH, OGDHL, OPA3, OPRD1, OPRM1, OR2Y1, OSBP2, OSBPL8, OSCAR, OSTC,
OTUB1, OTUD7A, P4HB, PACS1, PACSIN1, PACSIN2, PAIP2, PALM, PAN2, PARK7, PARP1, PBX2, PCBP2, PCBP3, PCDHA10, PCDHA13, PCDHGA8, PCMTD2, PCP4, PCP4L1, PCSK2, PCYOX1L, PCYT2, PDE10A, PDE1B,
PDE4DIP, PDE7B, PDE8A, PDE8B, PDF, PDP1, PDPK1, PDPK2P, PDRG1, PDXK, PDZD4, PEF1, PELI2, PENK, PEX14, PEX16, PEX5, PFDN5, PFDN6, PFKFB3, PFN1, PGBD5, PGR, PGS1, PHACTR1,
PHACTR3, PHB2, PHF24, PHF5A, PHRF1, PHYHIP, PI4K2A, PI4KB, PIAS4, PICALM, PIK3R2, PIK3R4, PIN1, PIP5K1C, PISD, PITPNB, PKD2L2, PKIG, PKM, PKMYT1, PLCB1, PLD3, PLD5, PLEKHA5, PLEKHB2,
PLK2, PLK5, PLPPR3, PLVAP, PLXDC1, PLXND1, PMEPA1, PML, PMPCA, PNISR, POFUT2, POFUT4, POLDIP3, POLG, POLL, POLR1G, POLR2C, POLR2D, POLR2E, POLR2F, POLR2G, POLR2I, POLR2J, POLR2J2, POLR2J3,
POMP, POP5, POR, POT1, PPA1, PPHLN1, PPIL2, PPM1A, PPME1, PPP1CA, PPP1R10, PPP1R12B, PPP1R12C, PPP1R14B, PPP1R16B, PPP1R1A, PPP1R1B, PPP1R2, PPP1R21, PPP1R2B, PPP1R2P1, PPP1R37, PPP1R7, PPP1R8, PPP1R9B,
PPP2CA, PPP2R2A, PPP2R5A, PPP2R5B, PPP2R5D, PPP3CA, PPP4R4, PPP6R1, PQBP1, PRAF2, PRCC, PRDX5, PREB, PRELID1, PREX1, PRIMA1, PRKCB, PRKCE, PRKCI, PRKCZ, PRKD1, PRMT2, PRPF19, PRRT1, PRRT2,
PRRT3, PSD, PSMA7, PSMB2, PSMB4, PSMB6, PSMC5, PSMD2, PSMD4, PSMD7, PSMD8, PTCD1, PTCH2, PTK2B, PTK7, PTMS, PTOV1, PTPN11, PTPN5, PTPN7, PTPRM, PTRHD1, PUM3, PXDN, PYGM,
PYROXD1, R3HDM2, R3HDM4, RAB11B, RAB15, RAB24, RAB35, RAB36, RAB5C, RAB5IF, RAB6B, RABL3, RABL6, RAC1, RACK1, RAD1, RAD23A, RAD9A, RALBP1, RALY, RAMP1, RAP1GAP, RAP1GAP2, RAPGEF2, RARB,
RASD2, RASGEF1A, RASGRP1, RASGRP2, RASL11B, RASSF3, RBFA, RBFOX1, RBFOX3, RBM10, RBM17, RBM20, RBM34, RBM39, RBM7, RCAN2, RCL1, RCN1, REEP2, RELT, RERG, REXO1, REXO4, RFC5, RFLNB,
RFNG, RGL1, RGS10, RGS12, RGS14, RGS20, RGS4, RGS7BP, RGS9, RHOBTB2, RHOT2, RIC8B, RILP, RILPL1, RIMS2, RIN1, RIT1, RMND1, RMND5B, RNF103-CHMP3, RNF111, RNF126, RNF144A, RNF145, RNF166,
RNF187, RNF214, RNF227, RNF32, RNF34, RNF40, RNF44, RNF6, RNLS, RNPS1, ROGDI, ROMO1, RPL18, RPL18A, RPL26, RPL26L1, RPL36, RPL37A, RPL37AP8, RPL38, RPL6, RPL7, RPL7A, RPL8, RPLP0,
RPLP0P6, RPLP2, RPN2, RPP38, RPRD1A, RPRML, RPS10, RPS15, RPS19, RPS19BP1, RPS5, RPS6KA4, RPS9, RPUSD1, RRAGC, RRP1, RRP1B, RRP7A, RRP7BP, RSPO1, RTKN, RTN2, RUNDC1, RUNDC3A, RXRB,
RXRG, RYR2, RYR3, S100A10, S100A6, SAE1, SAFB2, SAMD1, SAR1A, SART1, SAXO6, SAYSD1, SBDS, SBF2, SBK1, SBSN, SCAND1, SCARB1, SCMH1, SCN2B, SCN4B, SCNM1, SCRN1, SCRN3, SCYL3,
SDCBP2, SDCCAG8, SDF4, SDR39U1, SEC13, SEC14L1, SELENOM, SELENOS, SELENOW, SEMA3E, SEMA6B, SEMA7A, SENP2, SEPTIN5, SET, SETSIP, SF3B2, SFSWAP, SFT2D1, SGIP1, SGPP2, SGSM2, SGTA, SGTB, SH2B1,
SH2D5, SH3BGRL3, SH3GL3, SH3GLB2, SH3RF2, SHANK3, SHARPIN, SHB, SHC3, SHISA9, SIPA1L3, SLC25A11, SLC25A19, SLC25A26, SLC2A13, SLC30A6, SLC35F1, SLC35F6, SLC38A10, SLC41A1, SLC4A4, SLC61A1, SLC7A4, SLC8A2, SLC9A5,
SLIT3, SLITRK2, SLMAP, SLX1A, SLX1B, SMAD4, SMAP2, SMARCAL1, SMARCB1, SMARCC2, SMARCD1, SMARCD3, SMC1A, SMDT1, SMG1, SMG5, SMIM15, SMIM20, SMIM35, SMN1, SMN2, SMURF1, SMYD5, SNAPC2, SNCA,
SNF8, SNPH, SNRNP35, SNRNP70, SNRPA, SNRPD2, SNRPD3, SNU13, SNW1, SNX17, SNX19, SNX25, SNX27, SNX3, SNX8, SNX9, SOD1, SORCS2, SP2, SP7, SPATA2L, SPATS2, SPECC1, SPEG, SPOCK3,
SPRED3, SPRTN, SPTB, SPTBN2, SPTBN5, SRCAP, SREBF2, SRP68, SRP72, SRPK1, SRRM2, SRRM3, SRRT, SRSF11, SSNA1, SSU72, SSX2IP, ST13, ST13P4, ST13P5, ST8SIA2, ST8SIA3, STARD3, STIP1, STK16,
STK25, STK32A, STMN4, STOML2, STOX1, STRIT1, STRN4, STUB1, STX5, SUCLG1, SUDS3, SUPT4H1, SURF2, SV2C, SYBU, SYMPK, SYNDIG1, SYNDIG1L, SYNGAP1, SYNPO, SYNPO2, SYT12, SYTL5, TACC1, TACO1,
TADA1, TADA2A, TAF10, TAF12, TAF3, TAF8, TAFA5, TALDO1, TAOK2, TARS2, TASP1, TBC1D10A, TBC1D10C, TBC1D17, TBC1D20, TBC1D2B, TBC1D8, TBCC, TCEAL3, TCEAL5, TCF25, TCF7, TCF7L1, TCOF1, TDRD7,
TECPR1, TEF, TESC, TESK1, TEX2, TFPT, TGFA, THAP1, THAP4, THAP7, THPO, THRA, THRAP3, TIAM2, TIMM13, TIMM44, TIMM8B, TLE5, TLN2, TLNRD1, TMC8, TMED1, TMEM132A, TMEM138, TMEM143,
TMEM158, TMEM179, TMEM198, TMEM200B, TMEM205, TMEM234, TMEM259, TMEM59, TMEM70, TMF1, TNK2, TNPO3, TOMM34, TOMM40, TOMT, TONSL, TOP1MT, TOR1A, TOX4, TPM1, TPM2, TPST1, TPST2, TPT1, TPT1P8,
TRA2A, TRAIP, TRAK1, TRAPPC10, TRAPPC12, TRAPPC2, TRAPPC3, TRIM11, TRIM17, TRIM35, TRIM62, TRIM8, TRIM9, TRPM2, TRPM4, TRPT1, TSHZ1, TSLIG3C, TSNAX, TSPAN7, TSPYL1, TSPYL6, TSR2, TTC12, TTC3,
TTC33, TTC4, TTI2, TTL, TTLL11, TUBA4A, TUBG1, TUBG2, TUBGCP4, TUFT1, TUSC3, TXNDC12, TXNL4A, TXNL4B, TXNRD1, U2AF1L4, U2AF2, UAP1, UBA52, UBALD1, UBE2G2, UBE2M, UBE2R2, UBE2S, UBE2Z,
UBE3B, UBE3D, UBL3, UBL7, UBQLN1, UBQLN4, UBTD1, UBTF, UBXN1, UBXN2B, UBXN6, UFL1, UIMC1, UNC79, UPB1, UPF2, UPF3A, UQCC1, UQCC2, UQCR11, UQCRH, UQCRHL, UQCRQ, USF1, USF2,
USP21, USP45, USP5, UTP23, UTP25, UTRN, UVSSA, VAT1L, VHL, VMA22, VMP1, VPS26B, VPS4A, VPS53, VPS72, VRK1, VRK3, VTI1B, WASF1, WBP2, WDR18, WDR45B, WDR82, WHR1, WIPF2,
WIPF3, WIPI2, WNT8B, WRAP53, WSB2, WWC1, XAB2, XPNPEP3, XPO7, XXYLT1, YARS1, YBX1, YIPF1, YJU2, YKT6, YPEL2, YPEL5, YWHAB, ZBTB14, ZBTB17, ZBTB4, ZBTB46, ZBTB48, ZBTB7A, ZC3H10,
ZC3H18, ZCCHC17, ZCRB1, ZCWPW1, ZEB1, ZFAND2B, ZFYVE1, ZFYVE28, ZMAT2, ZMIZ2, ZMYM3, ZMYND11, ZMYND8, ZNF142, ZNF212, ZNF236, ZNF277, ZNF335, ZNF385A, ZNF385B, ZNF414, ZNF428, ZNF444, ZNF467, ZNF48,
ZNF507, ZNF511, ZNF524, ZNF574, ZNF579, ZNF580, ZNF598, ZNF653, ZNF687, ZNF706, ZNF76, ZNF777, ZNF804A, ZNFX1, ZNRF1, ZRANB2, ZSCAN26, ZSWIM4, ZSWIM5, ZSWIM6

Study: PMID:32681824
